# LJP008 A375 24H-azacitidine-1.11

Organism: Homo sapiens
Source: Enrichr library LINCS L1000 Chem Pert
Set type: genes differentially expressed after treatment with a drug or compound
Resource: https://clue.io/

Up-regulated or higher (44):
- KRT15 (keratin 15)
- CXCL13 (C-X-C motif chemokine ligand 13)
- S100A9 (S100 calcium binding protein A9)
- PGGHG (protein-glucosylgalactosylhydroxylysine glucosidase)
- SLPI (secretory leukocyte peptidase inhibitor)
- PENK (proenkephalin)
- PSAT1 (phosphoserine aminotransferase 1)
- SATB2 (SATB homeobox 2)
- XIST (X inactive specific transcript)
- PCK2 (phosphoenolpyruvate carboxykinase 2, mitochondrial)
- HTRA1 (HtrA serine peptidase 1)
- IGFBP3 (insulin like growth factor binding protein 3)
- ID1 (inhibitor of DNA binding 1)
- YARS1 (tyrosyl-tRNA synthetase 1)
- STK26 (serine/threonine kinase 26)
- ASNS (asparagine synthetase (glutamine-hydrolyzing))
- STC2 (stanniocalcin 2)
- CTH (cystathionine gamma-lyase)
- KRT14 (keratin 14)
- ZNF586 (zinc finger protein 586)
- TRIM29 (tripartite motif containing 29)
- GPM6B (glycoprotein M6B)
- MNAT1 (MNAT1 component of CDK activating kinase)
- PHGDH (phosphoglycerate dehydrogenase)
- MTHFD2 (methylenetetrahydrofolate dehydrogenase (NADP+ dependent) 2, methenyltetrahydrofolate cyclohydrolase)
- INHBA (inhibin subunit beta A)
- IGKC (immunoglobulin kappa constant)
- SLC1A1 (solute carrier family 1 member 1)
- MME (membrane metalloendopeptidase)
- ADIRF (adipogenesis regulatory factor)
- ARHGEF2 (Rho/Rac guanine nucleotide exchange factor 2)
- RGS2 (regulator of G protein signaling 2)
- DEFB1 (defensin beta 1)
- DEPTOR (DEP domain containing MTOR interacting protein)
- PLPP3 (phospholipid phosphatase 3)
- GREM1 (gremlin 1, DAN family BMP antagonist)
- CYB5A (cytochrome b5 type A)
- S100A2 (S100 calcium binding protein A2)
- XBP1 (X-box binding protein 1)
- S100A8 (S100 calcium binding protein A8)
- IGL (immunoglobulin lambda locus)
- CELF2 (CUGBP Elav-like family member 2)
- CPA3 (carboxypeptidase A3)
- GPRC5A (G protein-coupled receptor class C group 5 member A)

Down-regulated or lower (36):
DMD, BACE2, TYMS, PRKAR2B, NETO2, UCP2, GRB14, VDAC1, CARHSP1, CP, TNFSF10, EPB41L2, TUBB6, GIMAP6, CD163, WT1, HOXB6, NID1, DDX3Y, SLC6A8, HOXC6, ATP1B1, PECAM1, IGFBP2, YBX1,
RGS5, CD93, BAD, LRP2, OSBPL10, IARS2, GSTT1, RPS4Y1, CD36, ALDH1A1, VNN1
